Organism: Homo sapiens
Source: Enrichr library LINCS L1000 Chem Pert
Set type: genes differentially expressed after treatment with a drug or compound
Resource: https://clue.io/

Up-regulated or higher (22):
AKIRIN2-AS1, AKR1A1, ANGPT2, ANXA2P1, ANXA2P2, ATP6V0A2, CBLB, CEP104, COPZ1, DTNA, HAVCR1, HAX1, HBB, HNRNPA3, IL17RC, JUN, NALF2, NEU2, NOS2, PDE4DIP, TM4SF1, XPNPEP2

Down-regulated or lower (7):
- CALM1 (calmodulin 1)
- ADAMTS7 (ADAM metallopeptidase with thrombospondin type 1 motif 7)
- AGL (amylo-alpha-1,6-glucosidase and 4-alpha-glucanotransferase)
- CCDC40 (coiled-coil domain 40 molecular ruler complex subunit)
- ATXN7L1 (ataxin 7 like 1)
- DDX19A (DEAD-box helicase 19A)
- CD320 (CD320 molecule)

Set: CPC012 MCF7 6H-BRD-K63511615-10.0
